Gene list: MYLK knockdown 96h A549
Species: Homo sapiens
Database: Enrichr library L1000 Kinase and GPCR Perturbations
Set type: genes differentially expressed after knockdown, knockout, mutation or overexpression of the named gene
Resource: https://clue.io/

Up-regulated or higher (300):
ABCD4, ACADVL, ACAP2, ACOX3, ADAM18, ADAM3A, ADORA1, ADRA1A, ADRA2C, AFAP1, AGPAT3, AGPAT4, ALDH1B1, ALK, ALOX15, AMOT, ANAPC13, ANKRD26, ANKRD36BP2, ANKS1B, ANO3, ANP32CP, ARHGAP28, ASGR1, ASMTL-AS1,
ATP2B3, ATRNL1, ATXN10, ATXN7L1, AVPR2, B3GALT1, B4GALT7, BCO1, BRSK2, BTF3P11, BTNL2, C14ORF56, C22orf46P, C3orf36, CAMK1G, CCAR2, CCDC106, CCDC22, CCPG1, CDC42EP1, CDC73, CDH7, CDKN1A, CDX4, CEACAM4,
CEBPD, CELA3A, CEP162, CEP295, CEP83, CLEC16A, CMKLR2, CNOT4, CNTN5, CPSF1, CRYBA2, CTIF, CYP2C19, DAXX, DDR1-DT, DENND2B, DLGAP4, DNAI4, DNAJC28, DRD3, DUSP21, EEF1AKMT3, EFCAB14, ELAC1, ELL,
EPHB6, ERC2-IT1, EVI5, EXOC7, FAAP100, FAM149B1, FAM182B, FAM224A, FAM90A1, FAN1, FLJ13224, FOXD3, FPGT, FRAS1, GALK2, GAS8-AS1, GCM2, GDF15, GEMIN8, GLP1R, GLRA3, GOLGA6A, GP5, GP6, GPALPP1,
GPR22, GPR6, GPR63, GPR88, GRIK1, GRIP1, GRM7, GUCY2C, H6PD, HARS1, HGH1, HINFP, HLA-B, HMHB1, HOXC5, HPS6, HS3ST3B1, HSPA9, IDUA, IFNA14, IFT54, IL12B, IL12RB1, IL17A, IL1R1,
IMP4, INE1, INKA2, INVS, IQCE, IQCK, IQSEC2, ISG20L2, ITIH1, JPH3, KCNV1, KCTD17, KDM4C, KIAA0930, KIR3DL3, KIRREL1, KLHL4, KNL1, KRT84, KRT85, KRTAP1-1, LAMTOR5, LASP1, LBX1, LILRP2,
LIN37, LINC00328, LINC00588, LOC100130741, LOC100134713, LOC100287483, LOC100507630, LOC155060, LOC220077, LOC257152, LOC399904, LOC440792, LOC647070, LRRC19, LRRK1, MAGIX, MAP4K1, MAU2, MED12, MED9, MIEF1, MLLT1, MMP28, MORN1, MSI1,
MSL2, MTCL2, MYB, MYBPC3, MYL4, NAAA, NADSYN1, NLGN4Y, NPR3, NPY2R, NTN3, OCLM, ODAD2, ONECUT1, OR2B6, OR2F1, OR2J2, OR2W1, OR51E2, OR7C1, OR7E19P, OR7E87P, OSBPL7, P2RY6, PAPSS2,
PATJ, PCDH11X, PCDHA2, PCDHB8, PCNX2, PCYT1B, PDE6A, PDX1, PF4V1, PFKL, PHF10, PHF24, PHKA2, PHYHIP, PKD2L2, PKLR, POFUT2, PRKN, PRO2012, PSG7, PTPN1, PTPN6, PURG, QPCT, RAB40B,
RALGDS, RAPGEF1, RASGRP2, RBMXL2, RFXANK, RGS14, RIMS1, RPL37, RPS15, RPS24, RREB1, SAT1, SCN2B, SCN4A, SERPINA3, SLC12A4, SLC25A21, SLC2A11, SLC39A9, SLC49A3, SLC4A5, SLC7A10, SLC7A4, SMG6, SNTG2,
SORCS3, SP3P, SPAG11B, SRC, SSX3, ST8SIA5, TAPBPL, TARS2, TBC1D9B, TBX4, TBX6, TEKT2, TIGD6, TMEM53, TMEM8B, TMEM94, TMOD2, TNIK, TNP2, TRBV10-2, TRIM46, TRIM62, TRMU, TRPC4, TRPC5,
TSC1, TUBB4A, TXNIP, UBA5, URB1, UTF1, VPS53, WIZ, WRAP73, WSCD2, XBP1, ZC3H3, ZFAND1, ZFHX2, ZKSCAN8, ZNF345, ZNF355P, ZNF446, ZNF467, ZNF518A, ZNF528, ZNF696, ZNF770, ZNF81, ZXDB

Down-regulated or lower (300):
AACS ABHD10 ACP1 ACTN3 ADAM19 ADAM2 ADAM20 AGBL5 AMMECR1 AP2M1 APBB1 ARID4B ASPM ATAD3A ATF2 ATP1A3 ATP5F1C ATRAID AUNIP BARD1 BIRC5 BMP2K BRAP BRF1 BTK
C11orf58 C2orf42 C6orf47 CALU CASD1 CCDC85B CCT5 CD36 CD44 CDC25A CDCA3 CDK13 CDKL2 CDKN2D CELF3 CEMIP2 CEP85 CETP CHCHD7 CHFR CHRD CHRNA10 CHRNA5 CLCNKB CLTC
CNOT9 COLEC11 COX8A CPNE7 CRBN CRY2 CRYBA4 CSH2 CSTF2 CTNNA3 CUL5 CUZD1 CXCL3 CYTH1 DCAF15 DCPS DDX56 DEK DHFR DNA2 DNAJC13 DPYSL4 DVL1 E2F6 EBF2
EDAR EIF2B1 EIF2B4 EIF2S1 EIF5 ELL2 EMC3 EML1 ENDOU ENTREP3 ERN2 ERO1A F2R FANCC FBN1 FBXL2 FEV FKTN FOXL1 FOXM1 FSHB FTH1P5 FUZ GABRG3 GABRR2
GINS3 GLG1 GLRX3 GMEB1 GMPPB GPN3 GSTM1 GTF3A GTF3C2 H1-0 H2AC13 HAND2 HERC3 HIPK3 HIRIP3 HNRNPA3 HOXA2 HSD17B10 HSP90B1 HTR7P1 IDI2-AS1 IKZF4 IL2 IPO7 IPO9
KAT8 KCNK7 KCTD2 KDM5B KEL KIAA0087 KIF15 KIF18A KIFC1 KLK15 KMT5A KNTC1 KRT8P12 KSR1 LIMK1 LRRC20 LRRFIP2 LYVE1 MAP3K10 MARCHF6 MED14 MFAP3 MPHOSPH6 MPI MTA2
MTF2 MUC3A MYCBP2 NDUFB1 NDUFS8 NECTIN1 NEMP1 NEUROD4 NKAIN1 NKRF NKX6-1 NPDC1 NRP2 NSUN5 NT5M NTAN1 NUDT1 NUP160 OPRL1 OR10C1 ORC2 OSBPL10 OTOR OXA1L PAFAH1B3
PAGR1 PARP1 PCBP3 PDE6D PDGFRL PDSS1 PFN1 PGRMC1 PIGQ PIK3R3 PIK3R4 PIWIL2 PLIN1 POLQ POLR2L POP5 POU1F1 PPIB PPP1R2C PRDX4 PSMB5 PSME4 R3HCC1 RAD21 RAD54B
RADX RASSF1 RASSF9 RBBP5 RBBP7 RBM15 RBMS1 RCE1 RDX RFC5 RFWD3 RNASEH2A RPL21 RPL7 RRM1 RTCB RUNX2 SAR1A SCCPDH SEMA4F SEPHS1 SGPL1 SH3GL1 SHBG SIGMAR1
SLC18A1 SLC19A1 SLC25A38 SLC35B1 SLC35F2 SLC43A3 SLC5A5 SLC6A6 SLC7A8 SMC6 SMIM8 SOX14 SPHK2 SPP2 SSTR1 ST6GALNAC4 ST8SIA4 STK10 STK16 STOML2 STRN SUZ12P1 TAF1A TBC1D15 TCEAL4
TCF15 TDRD3 TEX261 TFDP3 TFG THOC1 TIA1 TIMELESS TKT TLR8 TM9SF3 TMCO1 TMEM109 TMEM209 TMF1 TOE1 TRAK2 TRAPPC12 TRIAP1 TRPC4AP TSC22D2 TSPYL2 TTK TTLL5 TUT4
TYMS TYW1 UBE4A UBR7 URB2 USP39 UTP14C UTP6 VAT1 VIM VWA7 WASHC4 WDR76 XRCC5 YOD1 ZCCHC8 ZDHHC18 ZDHHC6 ZNF3 ZNF337 ZNF484 ZNF532 ZNF639 ZNF646 ZWINT
